Gene set: MGS925 Murine age7wk heart MT KO doxycycline treated v WT GSE23598
Species: Mus musculus
Database: Enrichr library SysMyo Muscle Gene Sets
Study: GSE23598
Set type: genes differentially expressed in disease samples or models against controls
Resource: http://sys-myo.rhcloud.com/

Up-regulated or higher (164):
A930005H10Rik, Abcc8, Abhd1, Acad12, Acer2, Acss1, Adgrf5, Adgrg1, Ahnak, Ahnak2, Ahsg, Ankrd1, Atg13, Atp10d, Ca4, Calr3, Cdk5rap3, Cdkn1a, Cdo1, Cebpd, Cetn3, Chil3, Cipc, Cirbp, Clic5,
Clip1, Clu, Cnksr1, Cnksr3, Cnmd, Comt, Corin, Cpeb1, Ctps1, Ctsl, Cyp2d22, Ddit4, Ddrgk1, Ddx39b, Ddx59, Depp1, E230013L22Rik, Echdc2, Eif1, Eif4ebp1, Ephx1, Etfbkmt, Fam107a, Fam117b, Fbxl3,
Fbxo31, Fhl1, Fkbp5, Fmo2, Frg1, Gabarapl1, Galnt15, Glul, Gm16316, Gm20632, Gpx3, Gstm1, H4c8, Hebp1, Herpud1, Hmgcs2, Hmox1, Hsd11b1, Hyi, Idh2, Igf1r, Igfbp3, Inafm1, Inmt, Junb,
Lad1, Lcn2, Lox, Lrg1, Lrrc51, Map3k6, Mbd1, Mknk2, Msc, Mt1, Mt2, Myh14, Myh7, Myl12a, Mylip, Myom2, Ndrg2, Nfkbia, Ngp, Ninj1, Myc, Nqo1, Nr4a1, Nrap, Nsun2,
Ocel1, Paip1, Pam, Parm1, Pde7a, Pdlim3, Pir, Pla2g12a, Plin3, Plin4, Pmm1, Pnrc1, Rbp4, Rbp7, Ppfia1, Ppm1e, Ppp1r15a, Prom1, Cap1, Psat1, Psmd4, Psmd7, Ptgds, Pth1r, Rasl11b,
Retreg1, Rhd, Rhobtb1, Rnase1, Zfp36, Rps27, Scx, Serpina3n, Sgf29, Slc10a6, Slc25a28, Slc3a2, Slc43a1, Xdh, Sox17, Spata24, Sqstm1, Srp68, Supt5, Synpo2l, Taf5, Tbc1d23, Tbce, Tent5a, Thbs2,
Thumpd1, Timp3, Tmem144, Tmem245, Tmem38b, Tmtc1, Tnfrsf12a, Trim54, Trnp1, Tspan4, Uqcc5, Vwf, Zfp697, Zfp775
